Organism: Homo sapiens
Source: Enrichr library LINCS L1000 CRISPR KO Consensus Sigs
Set type: genes differentially expressed after knockdown, knockout, mutation or overexpression of the named gene
Resource: https://maayanlab.cloud/sigcom-lincs/#/Download

Up-regulated or higher (245):
ACP5 ADA2 ADAT1 AGA AIM2 AK4 AKAP7 ALOX15B ANXA6 APOBEC3B APOC1 APOO AQP1 AQP3 ASH2L BCHE BCL11B BCL2A1 BEX3 BNIP3L BST2 C1QB CAVIN3 CBR3 CCL5
CCR5 CD2 CD3D CD3E CD48 CD59 CD8A CDH3 CETN2 CHEK2 CHRDL1 COCH COG2 COMMD8 CPVL CSRP1 CST3 CST7 CSTA CTNND1 CTSH CXCL10 CXCL11 CXCL13 CXCL6
CXCL9 CYP27A1 CYP4B1 DNAJA3 DNASE1L3 DNMT3A DNTT DTL DUSP22 DZANK1 EIF1AY ELOVL6 ERLIN2 FABP4 FABP5 FABP7 FCMR FKBP14 FN1 G3BP1 GAS1 GBP1 GCA GGH GINS1
GJA1 GM2A GNG10 GNPTAB GPM6B GPR65 GPX3 GSAP GSDME GSPT2 GZMA GZMB GZMH GZMK HBB HBD HERC5 HMMR HOPX HSDL2 ICAM3 IDO1 IFI27 IFIT5 IFITM1
IFT46 IFT52 IKBKE IKZF1 IL2RG IL32 INPP5F ITGAE ITM2A JCHAIN KDM5D KLF10 KLHL21 KLRB1 KMO KRT1 KRT10 KRT13 KRT14 KRT15 KRT17 KRT5 KRT6A KRT6B LACTB2
LAGE3 LEPR LGALS3BP LIPA LRIF1 LSM1 LSM2 LSP1 LST1 LY6D MAGEA3 MCOLN1 MCUR1 METRN MIA MLF1 MREG MRPS11 MT1E MT1F MT1G MT1H MT1HL1 MT1X MT2A
NAB1 NDN NEFH NES NETO2 NIT2 NKG7 NMI NPY1R NRIP3 NRN1 NSL1 NXT1 PCNA PHLDA1 PI3 PIP PKIG PKP1 PLBD1 PLP1 PLTP POLE2 POLE3 PRF1
PRKCQ PRPF4 PSMB8 PSMB9 PSMD10 PTPRZ1 QKI RAB38 RBM3 RBP1 RGS1 RPA2 RPA3 RPP40 RPS4Y1 RPS5 S100A7 S100A8 S100B SELENOW SELL SEMA4C SERPINB3 SERPINB4 SERPINI1
SKP1 SLC22A4 SLC25A11 SLC25A15 SLC25A16 SLC6A8 SLPI SMCO4 SNCA SNRPB SNX10 SOAT1 SORBS3 SOX10 SPCS3 SPINK5 SPRR1B SRPX SUB1 SYNGR3 SYT11 TCEAL1 TFPI THYN1 TMEM158
TMEM45A TMX1 TMX4 TNFSF10 TRMT2B TSNAX TUBA1A TUBB6 TXNDC9 TYRP1 UBE2N UGCG UXT VAMP5 VCAM1 VOPP1 WDR41 XCL1 ZNF226 ZNF274

Down-regulated or lower (242):
ABAT ABCC3 ABLIM1 ACSL5 ADAM10 ADCY9 ADGRF5 AGAP1 AGR2 AKAP17A AKR1C3 ALDOB ANKRD11 ANKRD12 AOC1 APLP2 ARGLU1 ARID1A ASS1 AZGP1 BAG6 BAZ2A BEX1 BLNK BRD2
BRD4 BTG1 CALD1 CASP10 CCN2 CCNG2 CCNL1 CD44 CDH11 CDK5RAP3 CEACAM1 CEACAM6 CHGB CHKA CHST15 CITED2 COL15A1 COLEC12 COMP CPD CPE CREBZF CRISP3 CTBP2 CTSA
CUX1 CXADR CXCL8 DAB2 DDAH1 DDX3X DGKD DKK1 DLK1 DOCK9 DSP DTX4 DYNC1LI2 EHF EIF3A ENPP2 EPAS1 EPCAM EPS8 ESRP1 ESRP2 ETS2 EZR F13A1 F5
FADS3 FGFR2 FILIP1L FNDC3B FXR1 GAB2 GADD45A GAPDH GAREM1 GCNT3 GDF15 GOLGA8A GSDMB GSE1 GSN HIP1 HMOX1 HNRNPDL HOXB6 HOXC6 IGF2R IGFBP5 INAVA INPPL1 INSR
IRS1 IRS2 ITGA6 JMJD1C JMJD6 KLF5 KLF6 KMT2A KRT19 KRT20 KRT7 LAMP5 LGALS4 LGR4 LGR5 LIMCH1 LPCAT1 LRP5 LUC7L LUC7L3 LYN MAOA MAP3K5 MAP7 MECOM
MED1 MGAT4B MGP MLXIP MMP3 MTA1 MTUS1 MVP MXI1 MXRA5 MYO6 MYOF MYRF NAV2 NBPF10 NCAM1 NCOA6 NECTIN3 NFATC3 NIPBL NPIPA1 NRP1 NT5E NUCLEOLIN OGT
PABPC4 PAM PBX3 PDE10A PDGFRA PDK4 PEG10 PEG3 PHACTR2 PHF10 PIK3CA PILRB PKP2 PLA2G2A PLAAT3 PLPP3 PLXNB2 PNISR PNN PODXL PPP3CA PPP4R3A PTCH1 PUM1 RAB25
RAB40B RAMP1 RASA4 RBM47 RBM6 REG1A RGL2 RGS5 RHOBTB3 RREB1 RSRC2 S100P SCARB2 SCD5 SCGB1D2 SERINC5 SERPINA5 SETD5 SFRP1 SHC1 SLC12A2 SLC16A6 SLC38A1 SLC75A1 SLC7A11
SLIT2 SMARCC2 SNRNP70 SNX13 SPINK1 SRSF10 STC1 STX3 SUGP2 SULT1C2 SYNJ2 TBX3 TCERG1 TCP1 TESC TFF1 TFF3 TGFBR2 TKT TM9SF3 TMC5 TMPRSS2 TOX3 TP53BP2 TSPAN8
TXNRD1 UBE2H UBR5 UCP2 VNN1 WDR6 WLS WNK1 WSB1 YES1 ZBTB18 ZCCHC14 ZDHHC11 ZDHHC6 ZNF281 ZNF395 ZNF423

Set: ZMIZ1
